Experiment: NFE2L2 DEFICIENCY MOUSE GSE7810 CREEDSID GENE 1048 UP
Species: Mus musculus (genes given as human orthologs)
Database: ChEA3 benchmark signatures
Content: genes that go up after a single transcription factor is knocked out, knocked down or overexpressed (GEO study)

Genes (194):
FOS SPARC CCK MKI67 LGALS9 ARRB2 ACP5 RPS5 ABCA1 NPY CD14 NFKBIA FN1 CTSB FCGR2B LGMN CTSK PIK3AP1 NR2F6 FILIP1L IL5 IFITM2 RPS29 FYB1 TIMP1
ACOD1 IGFBP7 CD68 PLAC8 CXCL1 RPL23A CD72 CTSZ SRGN FTH1 IFI44 CYBB TLR2 SOD3 RAB5C SOD2 MGP LILRB4 LOX RPL39 CFP C1QB SERPING1 SLAMF9 CCL2
LCP1 ARHGDIB GAPDH PCNA BTG1 PID1 TNIP1 CCL7 STAP1 IL1RN CCL4 TYROBP PARP9 MARCO RPS28 B2M LAMP1 COL3A1 IFITM3 PF4 TGFBI FCGR3A SH3BGRL3 SPP1 PLD4
FXYD5 PLIN2 SAA3P ADM RPL18A MMP13 LDHA C3AR1 CSF1R ZBP1 SIRPA GLRX CORO1A ARG1 ADAM8 CXCL14 SOCS3 RPLP1 BNIP3 FABP5 TNC CXCL5 COL1A2 SLC15A3 CEBPD
CD52 RPL4 S100A11 EGR1 LYN RPL28 TUBA1B C3 CST3 RPL9 RAB32 MYLK PNP CXCL12 RPL19 SELENOP TMSB10 IGSF8 TMEM176B BST2 GRN RPL23 LAPTM4A LGALS3BP COL5A2
S100A8 RACK1 ISG15 ALOX5AP ADGRE1 CTSL MMP12 CTSD EMC2 ACTG1 SELPLG RAC2 F7 GVINP1 UBA52 RPL3 XIST RPL10 RTP4 PLBD1 CRIP1 MPEG1 C5AR1 C1QA CCL3
CD36 TPT1 RPS2 BGN PDGFRA RPL26 PPIA PRDX5 PILRA MMP8 PFN1 SAMD9L SEMA3C KCTD12 EEF1A1 DCN PRELP TMSB4X CTSC LGALS3 FPR1 PLEK ACTB RNF213 C1QC
CD53 IFIT1 GREM1 ARPC2 CXCL2 CAPZA2 RPS17 RPS14 FCER1G RPL41 LGALS1 USP18 PTPRC IL1B CXCL10 RPL32 RPS23 SERPINE2 MSR1
